CPC005 HCC515 6H-hydrocortisone phosphate triethylamine-10.0
Homo sapiens, Enrichr library LINCS L1000 Chem Pert

Set type: genes differentially expressed after treatment with a drug or compound
Resource: https://clue.io/

Up-regulated or higher (93):
C11orf71, MTMR7, EDA, BTBD2, ETF1, ENPP1, CDC14B, EPS15, ALPK1, COPZ2, REEP4, ADRA1A, NPAS2, KDM4C, IGHM, SKIC2, ATF7IP, CHUK, ACAA2, TNK2, PFKL, MTF2, PRCP, TDP2, MAP2K2,
RREB1, OR10J1, HLA-DRA, RPA1, CYP1A2, ADRA2A, SBSPON, CAPN1, CTSE, ARID5B, PIN1, ZNF132, ADAP1, ZSWIM1, HFE, ADGRG1, FAH, ABI2, ITFG1, ARFIP1, TRIM13, NTRK2, ABHD2, CEP85, ZWILCH,
DRD1, NPHP4, PROM1, RASGRF1, INTS3, ASF1A, RNF34, ADA, DOCK2, DHTKD1, TADA3, ZSCAN5A, CDC25C, EHD2, IL16, EIF3M, DKFZP434A062, NPEPL1, APBA1, AURKA, FKBP1A, FBLN2, ERG, PHKB, KIF1B,
ESR1, ACTL7A, INVS, CEP135, CYTH1, LGI1, ITGB3, BRAP, WASHC3, LAP3, CIB2, CLIP1, CCDC59, NCR3, APMAP, PRDX1, APOE, NR4A3

Down-regulated or lower (73):
PKP3 CDC40 CARMIL1 CPNE6 FAT1 OGFRL1 GAR1 CLDN7 LSM14A ATP6V0C DNTTIP2 GOLGA2 ERLIN1 CD7 ASMT ADCY2 CREM CLN5 HCG4B MVB12B MYO10 EPAS1 ARHGAP35 ELAVL1 ADCY3
BHLHE40 GYPA RAC2 RADX AAK1 AK2 H2BC8 NR3C1 ADCK2 ATP2B3 EHD3 AQP1 ACSBG1 ERAP1 EN2 NPRL3 ERBB3 BAHD1 HOMER2 TSPAN3 BET1 TFAP2A EIF4B AMACR GPD2
XBP1 OPLAH SH3BP5 DNAH17 CD55 CLN8 CHD8 STAMBP ARPP19 ATXN7L1 CCHCR1 FDFT1 BMP7 CDHR1 ATG12 GPRASP3 ALX3 BTN2A2 FNDC4 FAM149B1 TLCD3A IGF1R ATXN1
